Organism: Mus musculus
Source: Enrichr library RNAseq Automatic GEO Signatures Mouse
Set type: genes differentially expressed between conditions of a GEO RNA-seq study

Up-regulated or higher (250):
Abcb1a, Ackr5, Acod1, Acp3, Adcy1, Alcam, Amigo2, Ang, Anxa6, Apobec3, Aqp4, Arap1, Ascl1, Ass1, Atp2a3, B2m, B3gat1, B3gnt3, Bag3, Bcl3, Bdnf, Birc3, Bnip5, C1ra, C1rl,
C2, C3, Ca15, Ca8, Cacna1g, Cald1, Camk2a, Capsl, Cpb2, Casp3, Cblc, Ccl20, Ccl28, Cd82, Cd9, Cdhr1, Ceacam1, Ceacam10, Cebpd, Cfb, Cgn, Chgb, Cldn14, Cldn4, Clu,
Cp, Cped1, Cpm, Creld1, Crybb3, Csf1, Ctsb, Ctsz, Cxcl1, Cxcl16, Dctd, Depp1, Dhrs3, Dlg2, Dock6, Dzip1l, Ehf, Elf3, Enpep, Erap1, Fgl2, Gc, Gbp3, Gbp4, Gbp6,
Gbp8, Gbp9, Gdap1l1, Rgs16, Gfra3, Glipr2, GM20425, Gm21244, GM28046, Gm9767, Gng2, H2-D1, H2-T23, H6pd, Hcn1, Hddc3, Hp, Hpn, Hpse, Hs3st1, Icam1, Ifitm2, Ifnar2, Ifngr2, Igfbp4,
Il13ra1, Il18bp, Il18r1, Il36a, Il4ra, Inpp5f, Irf1, Itga2, Itgb5, Itgb8, Itpr3, Jag1, Jak3, Junb, Kcnmb1, Kctd12, Lacc1, Lama1, Lamb3, Lcn2, Lgals3bp, Lgals9, Lgmn, Lhfpl2, Lif,
Lrtm2, Ltf, Lyn, Man2b2, Mat1a, Mcub, Meox1, Mid2, Myh14, Myo15b, Naprt, Neurl3, Nfasc, Nfkb2, Nfkbia, Nfkbiz, Nhsl3, Nlgn1, Nos2, Nostrin, Cnp, Oasl2, Odc1, Orai2, Parp14,
Pbxip1, Pcsk1, Pdyn, Pdzrn3, Pfkfb3, Pgbd5, Pigr, Pim2, Pld1, Pls3, Pon3, Prr15l, Psd, Psmb10, Psmb8, Psme1, Ptger4, Ptpn1, Ptprg, Pxdn, Ralgds, Rasd2, Rasgrp1, Relb, Rerg,
Rgs4, Rgs9, Rhbdf2, Rhbdl2, Rhoc, Ripor3, Rnaset2b, Rnd3, Rnf152, Rph3al, Rras, Saa3, Scn1b, Scnn1b, Serpina10, Serpina3e-ps, Serpina3f, Serpina3g, Serpina3h, Serpina3i, Serpina3j, Serpina3n, Serpina7, Serpind1, Serping1,
Sez6l, Sftpd, Sgk2, Spp1, Sh2d5, Shisal2b, Slc37a1, Slc6a14, Slc6a8, Smoc1, Socs3, Spint1, Stat3, Steap4, Stx11, Sulf1, Sulf2, Svil, Syn2, Sync, Tbc1d2b, Tcp11, Tent5b, Tgm3, Tifa,
Tlr2, Tmem176a, Tmem176b, Tmem184a, Tmem200a, Tmem86a, Tmt1a, Tmtc1, Tnfaip3, Tnfrsf11b, Tnfrsf1a, Tnip1, Tor4a, Trf, Trnp1, Trp53i11, Ttc22, Txnip, Ube2l6, Unc93b1, Vnn3, Vwa1, Vwa5a, Zc3h12a, Zfp92

Down-regulated or lower (250):
Sphkap, Insig1, Kif20b, Mcm3, P2ry6, Asb18, Dnal4, Arhgef9, Lifr, Zfp395, Rasl10b, Rbp3, Cbs, Meltf, Grcc10, Plb1, Galnt13, Rnf180, B630019K06Rik, Clstn2, Rpl22l1, Sfxn1, Stmn1, D430019H16Rik, Ak3,
Itih2, Akr1c13, Myrip, Nptx1, Ppat, Adarb1, Upk3a, Anln, Pold2, Cela1, Mafa, Mcm6, Cln6, Maob, Itgad, Magt1, Vwde, Atp1b2, Fmn2, Txndc16, Smim14, 5530401A14Rik, Pacc1, Calb1, Sfxn2,
H2-Q2, Satb1, Zc3h3, Ovol2, Glrb, Pid1, Tafa1, Cox6a2, Smc4, Nedd9, Trpm5, Ccnd1, Nudt11, Ucn3, Ppp1r1a, Lpp, Tmem179, Lgi2, Amotl2, Amd1, Neil3, Bub1, Vps8, Col6a3, Fnbp1l,
Trib2, Sfrp5, Glce, Epm2a, Kcnf1, Spart, St6galnac5, Psat1, Cadm1, Higd1a, Ing2, Xrcc6, Mgat2, Hadh, Ambp, Selenoh, Dnajb4, Piga, Tacr3, Brinp2, Nptx2, Eaf2, Gas2, Pappa2, Arx,
Rab3c, Fam20a, Marveld1, Hmgn1, Grb10, Bod1, Papss2, Prlr, Aard, Siral2, Fam3c, Herpud2, Top2a, Cep20, Gm15681, Scd2, Tbc1d31, Rad51ap1, Rgs3, Sec16b, Sdf2l1, Tat, Klhl7, Hfe, Dtl,
Pbk, Nxph1, Galr1, Ppm1b, Adi1, Nnt, Ptpru, Hnrnpa3, Esco2, Copz2, Gfra1, Pecr, Prc1, Zfp422, Slc2a2, Mat2a, Gria2, Ywhaq, Gnat2, Mthfd1, Doc2b, Hells, Polr3k, BC005537, C1qa,
Lonrf2, Scel, Atp4a, Tcim, Npy, Anp32e, Akr1c19, Gng12, Ace2, Asb9, Tmsb15b2, Cdo1, Adam32, Bckdhb, Chac1, Aldh1l2, Slc35f1, Ero1b, Arhgap24, Phgdh, Colgalt2, Pcdh8, Adss1, Sh3kbp1, Prdx6,
Sertm1, Fn3k, Ybx2, Dpp10, Pcdh15, Rint1, Prss53, Fndc10, Pitrm1, Sytl4, Tmed1, Cdk14, Btg1, Slc4a7, Ppp1r37, Pgcka1, Cdca7l, Ttk, Zfp367, Nup160, C8b, Cdkn2c, Mreg, Cntnap2, Mapkapk3,
Slc7a2, Slc7a3, Ins2, Dnajc24, Ap3s1-ps2, Acvr1c, Ccdc149, Mxra7, Ctnnal1, Vdr, Arf4, Vipr1, Wnk3, Pfkfb2, Egflam, Cacfd1, Tubb6, Mphosph9, Necab2, Ube2e3, Nipsnap2, Nars1, Hs3st6, Plk3, Atad2, Sgk1,
Rsad2, Cyp20a1, Edn3, Slc30a8, Dact2, Man2a1, Sclt1, Cdk1, Lrrc10b, Tmem123, Cd200, Ttr, Sdc3, Ca10, Ift56, Aida, Rad51, Asah1, Pank1, Cited2, Gga2, Hlf, Zfp322a, Rgs2

Gene set: Low Dose Interleukin-1Β Acetylation GSE110690 1
Study: GSE110690
